Organism: Homo sapiens
Source: Enrichr library LINCS L1000 Chem Pert
Set type: genes differentially expressed after treatment with a drug or compound
Resource: https://clue.io/

Up-regulated or higher (99):
AAK1 ABCC2 ABI2 ABR ACKR4 ADCY2 ADH5 AKT1 ALG8 ANP32A AP2S1 APEH APOE ARHGAP35 ARHGEF3 ARL6IP4 ARPC4 ASMT ASRGL1 ATAD2 BPESC1 C2CD5 C5 CAP2 CBLL1
CCDC22 CCL25 CD47 CDH3 CDHR1 CDKN2D CHRNA9 CHRNG CNOT3 CNOT8 COL8A2 COQ8A CORO1A CPNE6 CPS1 CRTC3 CRY2 DCAF10 DHRS12 DNAH3 DNAH9 DNTTIP2 DYNC2LI1 EDEM2 EIF4B
ELAVL1 FBXL12 GABRA4 GREM2 GRID2 GULP1 GYS1 HEY1 HLF HSD17B11 IFI44L IGFBP1 IGFBP2 IKBKB IKBKE IL27RA ITGA7 JADE2 JUN KIF5C LINC03124 MAIP1 MAPKBP1 MFNG MNAT1
NPM1 NPM3 NPRL3 PLS1 PMP22 POLD4 PRKAG2 PSMA7 RBM15B RETREG2 RTF1 SLC22A1 SMNDC1 SNCA STX1A STXBP2 TAF4 TCERG1 THAP11 TJP1 UBE2C UBQLN2 ZNF148 ZWINT

Down-regulated or lower (39):
ABHD2, ADRA1A, ARIH2, ASAH1, BAG3, CAPZA2, CEP135, CNOT4, CYLD, EHD1, GNAT1, HTR3A, IFT74, IL16, ILF2, IPO9, ITCH, ITM2B, KCNJ12, KLHL21, KLK8, KRT19P2, LDHC, NMT1, NR0B1,
NR0B2, NRSN2, NRTN, OR7C1, PAIP1, PTPRK, PYY, SCP2, SEC63, TBX10, UBE2L6, WNT7A, WSB2, ZZEF1

Gene list: CPC017 A375 6H-cyclosporine-10.0
